LJP009 HCC515 24H-PD-0325901-0.12
Homo sapiens, Enrichr library LINCS L1000 Chem Pert

Set type: genes differentially expressed after treatment with a drug or compound
Resource: https://clue.io/

Up-regulated or higher (51):
- ATP6V0E1 (ATPase H+ transporting V0 subunit e1)
- DAB2 (DAB adaptor protein 2)
- IL17RB (interleukin 17 receptor B)
- DNAJC12 (DnaJ heat shock protein family (Hsp40) member C12)
- ABCB1 (ATP binding cassette subfamily B member 1)
- ME1 (malic enzyme 1)
- GALNT7 (polypeptide N-acetylgalactosaminyltransferase 7)
- PAPSS2 (3'-phosphoadenosine 5'-phosphosulfate synthase 2)
- CFB (complement factor B)
- LCN2 (lipocalin 2)
- SCNN1A (sodium channel epithelial 1 subunit alpha)
- SFTPD (surfactant protein D)
- MAGED2 (MAGE family member D2)
- ALDH3A1 (aldehyde dehydrogenase 3 family member A1)
- ORM1 (orosomucoid 1)
- SCARB1 (scavenger receptor class B member 1)
- TPD52L1 (TPD52 like 1)
- AMACR (alpha-methylacyl-CoA racemase)
- FGFR4 (fibroblast growth factor receptor 4)
- H1-2 (H1.2 linker histone, cluster member)
- SCGB1A1 (secretoglobin family 1A member 1)
- FGG (fibrinogen gamma chain)
- TMEM97 (transmembrane protein 97)
- MUC1 (mucin 1, cell surface associated)
- NUPR1 (nuclear protein 1, transcriptional regulator)
- PRSS23 (serine protease 23)
- CYP4B1 (cytochrome P450 family 4 subfamily B member 1)
- CES1 (carboxylesterase 1)
- CAPN1 (calpain 1)
- CP (ceruloplasmin)
- AMDHD2 (amidohydrolase domain containing 2)
- IGFBP2 (insulin like growth factor binding protein 2)
- MTSS1 (MTSS I-BAR domain containing 1)
- NEFH (neurofilament heavy chain)
- ALDH1A1 (aldehyde dehydrogenase 1 family member A1)
- RARRES2 (retinoic acid receptor responder 2)
- C1QA (complement C1q A chain)
- FXYD3 (FXYD domain containing ion transport regulator 3)
- CXCL5 (C-X-C motif chemokine ligand 5)
- CD14 (CD14 molecule)
- FGB (fibrinogen beta chain)
- RNASE1 (ribonuclease A family member 1, pancreatic)
- REEP1 (receptor accessory protein 1)
- GATM (glycine amidinotransferase)
- HSPB1 (heat shock protein family B (small) member 1)
- IDH1 (isocitrate dehydrogenase (NADP(+)) 1)
- TGM2 (transglutaminase 2)
- HP (haptoglobin)
- LBP (lipopolysaccharide binding protein)
- HMOX1 (heme oxygenase 1)
- GC (GC vitamin D binding protein)

Down-regulated or lower (42):
- ARL4C (ARF like GTPase 4C)
- ATF3 (activating transcription factor 3)
- AXL (AXL receptor tyrosine kinase)
- CHIC2 (cysteine rich hydrophobic domain 2)
- CLC (Charcot-Leyden crystal galectin)
- CRELD2 (CRELD disulfide isomerase 2)
- CXCL14 (C-X-C motif chemokine ligand 14)
- DKK1 (dickkopf Wnt signaling pathway inhibitor 1)
- DSG2 (desmoglein 2)
- DUSP6 (dual specificity phosphatase 6)
- EFEMP1 (EGF-like fibulin extracellular matrix protein 1)
- EGR3 (early growth response 3)
- EPCAM (epithelial cell adhesion molecule)
- EPHA2 (EPH receptor A2)
- F2RL1 (F2R like trypsin receptor 1)
- FOSL1 (FOS like 1, AP-1 transcription factor subunit)
- GEM (GTP binding protein overexpressed in skeletal muscle)
- HBEGF (heparin binding EGF like growth factor)
- HLA-DQB1 (major histocompatibility complex, class II, DQ beta 1)
- IER3 (immediate early response 3)
- IFITM1 (interferon induced transmembrane protein 1)
- MAFF (MAF bZIP transcription factor F)
- MAP4K4 (mitogen-activated protein kinase kinase kinase kinase 4)
- MELK (maternal embryonic leucine zipper kinase)
- MTA1 (metastasis associated 1)
- NET1 (neuroepithelial cell transforming 1)
- NFIB (nuclear factor I B)
- NR1H2 (nuclear receptor subfamily 1 group H member 2)
- PHLDA1 (pleckstrin homology like domain family A member 1)
- PLK1 (polo like kinase 1)
- PRKAG2 (protein kinase AMP-activated non-catalytic subunit gamma 2)
- PTX3 (pentraxin 3)
- RGS4 (regulator of G protein signaling 4)
- SFRP1 (secreted frizzled related protein 1)
- SLC5A3 (solute carrier family 5 member 3)
- SLCO4A1 (solute carrier organic anion transporter family member 4A1)
- SPRY2 (sprouty RTK signaling antagonist 2)
- STC1 (stanniocalcin 1)
- THBD (thrombomodulin)
- TMEM158 (transmembrane protein 158)
- TUBB2A (tubulin beta 2A class IIa)
- VCAN (versican)
